Organism: Mus musculus
Source: KEA3, kinase perturbations GEO library
Content: genes that change after a single kinase is perturbed (GEO study)

Genes (157):
Slc26a7, Nr2f2, Thsd7a, Sptlc2, Sdk1, Slc6a17, Dstyk, Crebrf, Large1, Dennd4a, Adcy2, Pcolce2, Dennd5b, Tspan10, Gsta1, S100a1, Bmyc, Mob3b, Fbxo36, Ca13, Sucnr1, Sgip1, Nrbp2, Prkcq, Bcl11a,
Trpm1, Gsta5, Elovl7, Pltp, Stpg1, Tbc1d2b, Atp6v0d2, Ednrb, Kcnj13, Scpep1, Slc24a5, Fbxw18, Sfrp1, Otud1, Sesn3, Mir30b, Enpp2, Plxnc1, Selenop, Rgl1, Maoa, Sema6d, Dpp7, Ifit3, Gas1,
Tlcd4, Sytl2, Fbxw24, Pde5a, Kiz, Adgb, Mme, Aff3, Rpe65, Mlana, Gm829, Unc5c, Inpp4b, Mgat5, Atp11a, Fscn1, Hs3st1, Fstl4, Aoah, Tfap2b, Rspo2, Dusp10, AA388235, Nek1, Prss12,
Lrrtm2, Efemp1, Dmxl2, Qpct, Samd5, Mindy3, Gne, Inmt, Cpa6, Aldh6a1, Vgll3, Gk5, Asphd2, Gpm6a, Pde1c, Chsy3, Crebl2, Nuak1, Tpd52l1, Ctsf, Pkp4, Cbx7, Hpse, Abcc2, G530011O06Rik,
Crim1, Id2, Stau2, Kit, Eogt, Met, Rab5b, Syngr1, Zfp791, Bhlhe41, Eya1, Tnfrsf19, Ogn, Dpy19l1, Slc24a4, Tgfbr3, Ank2, Gpr143, Aph1c, C2, Rasgrp3, Glul, Abcc4, Insig2, Azgp1,
Irf4, Alcam, Pnpla7, Arhgap29, Jarid2, Elobl, Etfbkmt, Apoe, Fgfr2, Plat, Ndrg1, Abca5, Ifit3b, Mgst1, Gpr158, Ifit1, Cnrip1, Lmo7, Myadm, Gjb2, Vegfc, Pdk4, Slc7a8, Mgll, Efcab7,
Oca2, Arhgef37, Fmn1, Tox3, Bnc2, Cma2, Pip5k1b

Set: ERBB3 DRUGACTIVATION MOUSE GSE21463 SAMPLE 1899
